Organism: Homo sapiens
Source: Enrichr library FANTOM6 lncRNA KD DEGs
Set type: genes differentially expressed after knockdown, knockout, mutation or overexpression of the named gene
Resource: https://fantom.gsc.riken.jp/6/

Up-regulated or higher (726):
ADA2 RPL4P4 BCLAF1 HENMT1 DYNC2LI1 RBMS2 BTBD2 STK36 PTX3 IFI16 HSBP1 RPL13AP25 IL11 PSG5 NUCLEOLIN GPNMB PRX MYOF JPT1 NDUFA6 GALM BBS12 TENT2 TSPAN6 CAV1
TATDN3 DTX3 MRFAP1L1 LPXN MAD2L1BP ZNF419 MATR3 CPPED1 SLC37A4 CPSF2 SERPINE1 LDHA BORCS7 ISG20L2 SNX11 TSFM NFKBIA DCAF17 FAP WDR6 PSMB8-AS1 ZNF232 CEBPZOS ARMCX3 COASY
NEDD4 COL3A1 MYL6 STC2 LRRN3 THAP2 POFUT3 PLEKHB2 TSPYL1 SNHG17 RNF112 RNF4 TMEM154 DLST TPT1 PTGS2 RNASE4 DCN SQSTM1 ENPP2 PTGES CREB3L2 PBX2 OAZ3 ZNF28
ID1 CYB5R2 C9orf78 CASP8 SOD3 NRROS BUB3 TOMM20 CTSK ECH1 OLFML2B AMD1 ZSWIM1 TXNL1 RPS5 CLMP ARL4D DDB1 RBM7 BRK1 MYEOV FXYD5 ITGA2 ZNF226 PHYHD1
FASTKD4 TMEM177 SELENOT COPS5 VPS4B NONO ZBTB3 NES SERINC3 VIPAS39 CYP20A1 PQBP1 CSTF2T MX2 RPS8 YWHAE FUBP1 LIG3 ZNF274 RPL9P7 GGPS1 WWTR1 TMEM39A TENT5C DCAF12
BNIP3L LOC100505715 DDX60 TSTD2 ACAD11 DDR2 LOC644584 SLC16A6 TMEM254 RSPRY1 CFAP45 F3 MYADM ALDH3B1 HADHB SYT11 STC1 RPL18AP3 PPID ACOT7 XAB2 PRDX3 MAEA DNASE1L1 TMEM68
ZHX2 LGALS9 ACP5 CDC25C TRMT112 TAGLN2 DBP ZBTB6 NAT10 EHD1 RNMT PHLDA1 ATP6V0E1 LAMB3 MLLT3 ZMYM1 GTF2F2 SUMO1 C6orf62 RPSA CCNB1 BTN3A2 OXA1L DOLPP1 WDR73
POLG2 SLC7A11 ZSCAN9 PPP1R15B SCPEP1 ACOT9 PPP1R18 TOR1AIP1 CRABP2 ZNF600 CRTAP LTBP1 GSN POLR2B LINC01619 PDCD11 VPS16 MVP C14orf93 CIRBP SUOX GSPT2 ARFGAP3 ISY1-RAB43 TMED7-TICAM2
STT3A PLIN2 HBEGF RPL10AP6 WDR5B PSMB5 CITED2 CYP1B1 ALDOC MIR4769 OPHN1 VIM EREG ZNF264 MSL3 MMP1 ADGRE5 APOBEC3D PCDHGC5 CYB5D1 PSAP FIRRM IFT22 NT5E RTF2
CD2BP2 GBA1 ANXA1 CHID1 DAD1 CHMP3 ATP1B3 AP3M2 PSMA4 MT1L CUL4B HES1 IARS1 FERMT3 TAF1D ZNF322 RPL27AP6 BDKRB1 SYNJ2BP-COX16 RNF103-CHMP3 HIGD2A ERAL1 TRIM21 C5orf34 CRISPLD2
TNFRSF1A SLFN5 RETSAT SF3B4 ARL6 FKBP1C SLC30A7 EPS15 TOM1 SOX9 VRK3 BTG1 RPL7AP6 UBXN6 SELENBP1 ALAS1 DAP3 HNRNPH2 ACO2 CLCN3 GOLGA4-AS1 UCHL1 PKD1 PFAS ATG4C
ST6GAL1 FIBIN SCIRT PRKCSH TNFAIP8 EIF2A MT1F DDHD2 ARL13B ACKR4 DUSP6 BDKRB2 SIM1 TCF21 SLC7A8 FRMD4A PHC3 ELOF1 GREM1 LAMP2 DRG2 LRIF1 ASNS ADNP2 RPL12P8
INTS5 ZNF585B COQ3 TARDBP MOCS2-DT TRPA1 TBX5-AS1 ZNF207 USP37 ZCCHC7 PSMB4 FAM162A EAPP MAP1A GTF2H5 PSMB1 CFAP299 SLC2A3 COX15 ZNF562 SLC37A2 STK16 ZNF304 GRIN2D KITLG
NARS1 LASTR DHX38 BORCS5 ALKBH2 ATP5MC2 MED28 PSMC4 NPM1 S100A4 PRAF2 RPL13P12 RBM3 CPEB1 TDRD3 PPP3CA-DT TRIM5 SNAI1 EDA2R CASP4 ANXA4 ISY1 TNFRSF10D NECAP1 AAAS
PRR11 AARSD1 APOBEC3C PSG1 WARS2-AS1 MTPAP LINC00662 UBLCP1 IMPDH2 ITPKB MR1 CCDC88B TLE4 TUBGCP2 PTGR1 RPLP2 NT5C3A SLC7A7 ZNF91 NOX5 SLC38A2 MRFAP1 TMEM69 PSCA DPF2
DIRAS3 STAT6 RECQL ZNF404 EIF3D ROM1 TIMMDC1 ABRACL TSC22D1 SND1 IKZF5 LTA4H SLC7A14 NR4A3 NOAZFP PAMR1 TCN2 ELP2 THAP6 DCLRE1B TOMM70 HERC3 SSR1 ARF4 SP1
LGALS3 TFB1M NFYA PIGBOS1 ANKRD46 IFFO1 NAMPT ZNF526 CCN3 MOK SNHG29 TFRC MINDY1 HDDC3 PCDHGB7 VEPH1 APOL2 TCIM PSMB2 DDX3Y SP110 VPS11 ZNF738 CTU1 SLC38A9
DNAJC18 SFT2D3 TUBB EIF4B TFAM SLC16A4 RBM48 PRRC1 ZNF35 MICB RPS7P3 RIN2 GLUL PIGU ARL5AP3 THAP9 LOC101927727 NCAPH2 KIN ZNF230 TMEM208 PPIB NIFK-AS1 SNHG16 ZNF3
POLR3B ITGA10 AP3D1 SYPL1 ANG ATP6V1C1 GAPDH SNCG MMP3 FDXACB1 GLE1 WDR12 CTSC ARPC1A KRT8 FBLN1 DNAJC28 ZNF160 SDF2 SYNJ2BP HOMEZ DNM1L NR1D1 RPL15P3 RAB3GAP1
UBL5 INTS7 TMBIM6 ZNF143 SNORD18B ABHD4 NRM HNRNPA2B1 PRPF31 GLDN TFPI2 HAS2 RTL5 GTF2H1 GGCX IL17RE MCRS1 CSE1L MRPS22 ALDOA MCM3 ATF5 CHMP1B TRIM56 RAE1
NDRG4 COL6A3 VPS13C FTSJ3 ZNF225 SSR4 EPAS1 ID2 TOX4 ZNF175 AIG1 PAN2 LOX CTC1 CHP1 SARS1 CALCRL MAP3K13 ZNF30 SCD5 PPP1R3B TMEM218 MAX PTMA SEMA3A
FAM20C RHOBTB2 TSPAN31 PRCP PNRC1 GOT1 COL1A2 FMOD ERAP2 KCTD10 MMP14 PKM SNORA10 IRGQ TMEM101 PET100 XAF1 LOC101927476 RAB33A CRYAB DUSP10 GPATCH3 TXN2 PAG1 NIPAL3
NDC80 YARS2 MPI PLS3-AS1 PAPOLG LAP3 NDUFA3 PSENEN BAIAP2 CD59 EIF2S3 IER3 CNPY4 BBX MAT2A ATG4A INTS15 PAFAH2 PIM2 ZBTB40 MIER3 DDX19A WBP2 NPAT WDR20
NOP10 RPS16 S100A6 AKAP8L TSC1 CCNI CDC42EP2 DDIT3 RPL15 TBC1D24 IRS1 GLOD4 APOM FBXO25 PLCD3 CREBRF RND3 IER5 PFDN1 TMEM204 GNPDA1 SNORD32A RANBP6 EIF4G2 SDC4
RNPC3 SLF1 TCP11L2 POU2F2 FTCD PCDHGC3 MRPL18 FASTKD1 TTF1 ADGRE2 FTL CCNB2 RPL10P9 LOXL3 BIVM-ERCC5 KLF2 RPL13A MFSD11 PHB2 NOP58 SKIC3 PRDM8 TM9SF2 LTAP1 L3MBTL2
HDAC8 PPP1R15A TIMP1 METTL13 STMN3 ECM1 BTN2A2 TFAP4 ZNF44 MRPL10 CPS1 SECTM1 ERLIN2 KAT6A TARS1 MTO1 ATF4 IREB2 GTF2H3 COA7 ZNF17 ILF3-DT COPG1 PRCC TTI1
H2AC13 HTRA1 EEF1DP1 SPARC CLP1 LINC00632 TOMM7 LSM5 RESF1 PSPC1 PARP11 SPESP1 FASTKD2 ZFYVE26 RICTOR CEBPZ MMACHC MCTP1 NAP1L1 TARS2 PLAU HACL1 HPDL HCP5 WDR46
ALDH7A1 GPRC5A TRMT10C PNRC2 SLC24A1 CD68 ZNF791 VAT1 DCTN4 PRDX2 EEF1G RNF122 PSG8 WDR89 CS PPP1R3C POSTN BTD STING1 NDUFB4 SQOR CNOT4 GNPDA2 GM2A SNIP1
NAXD RHOB ZNF468 OAT MED1 XPC TRAPPC4 IFITM1 GCN1 TFB2M TBC1D23 EIF1AX GPANK1 LDAF1 AP3S2 ABCB7 RABL3 CDC42EP5 MASTL SOD1 COPZ2 LINC00517 LARS1 PLAT PCDH18
ADAMTSL4-AS1

Down-regulated or lower (1890):
ABCA2, ABCB10, ABHD12, ABHD17A, ABHD17B, ABHD6, ABI2, ABL1, ABLIM1, ABR, ABTB3, ACADVL, ACBD3, ACER3, ACSF3, ACSL1, ACSS1, ACTN4, ACTR3B, ACVR1B, ADAM19, ADAM23, ADAMTS10, ADAMTS6, ADAMTSL5,
ADARB1, ADCY3, ADCY9, ADD1, ADGRA2, ADGRA3, ADIPOR1, ADO, AEBP2, AFDN, AFG2A, AFG3L1P, AFG3L2, AFTPH, AGAP1, AGBL5, AGFG1, AGFG2, AGO1, AGPAT2, AGPAT3, AGPS, AHCYL1, AHCYL2, AHDC1,
AJUBA, AK5, AKAP1, AKAP17A, AKT1, AKT1S1, AKT2, AKT3, AMFR, AMIGO2, AMIGO3, AMZ2, ANAPC4, ANKLE2, ANKRD1, ANKRD13A, ANKRD13D, ANKRD16, ANKRD17, ANKRD39, ANKRD40, ANKRD50, ANKRD54, ANKS1A, ANKS6,
ANOS1, ANTKMT, ANTXR1, AOPEP, AP3M1, AP4E1, AP5B1, APBA1, APBA2, APCDD1, APIP, APLP1, APOLD1, APP, APPL1, APPL2, ARF3, ARF6, ARFGEF2, ARHGAP32, ARHGAP35, ARHGAP39, ARHGAP8, ARHGEF10, ARHGEF10L,
ARHGEF11, ARHGEF12, ARHGEF4, ARHGEF9, ARID1B, ARL10, ARL16, ARL5A, ARL8A, ARMH3, ARPC2, ARPC5L, ARRDC1, ARRDC4, ARSB, ASAP1, ASAP2, ASAP3, ASB1, ASB6, ATE1OSP, ATMIN, ATP10A, ATP11A, ATP11B,
ATP13A1, ATP13A2, ATP13A3, ATP1A1, ATP6V0A2, ATP6V1E2, ATP8B1, ATP9A, ATPAF1, ATRIP-TREX1, ATRN, ATXN1L, ATXN7, ATXN7L3, AUP1, AUTS2, B3GALT6, B3GLCT, B3GNT2, B3GNT9, B4GALNT4, B4GALT2, B4GALT5, BAALC, BACE2,
BAG1, BAIAP2-DT, BAP1, BATF3, BAX, BCAR1, BCAR3, BCAS4, BCL3, BCL7B, BCL7C, BCLAF3, BCOR, BCR, BDNF, BICC1, BICD2, BICRAL, BIN1, BIRC6, BLOC1S4, BLTP2, BMAL2, BMI1, BMP1,
BMP2K, BMPR1A, BMPR2, BNC1, BNC2-AS1, BOD1L1, BOK, BPNT2, BPTF, BRAF, BRD4, BRD7, BRD9, BRI3, BRI3BP, BRSK1, BTBD3, BTBD6, BTBD7, BTBD9, C11orf68, C12orf75, C15orf61, C19orf12, C19orf47,
C1orf122, C1orf198, C1orf216, C1orf35, C21orf91, C22orf39, C2CD2, C2orf68, C3orf70, C8orf82, C9orf43, CA12, CAB39, CABLES1, CABLES2, CACHD1, CACNB1, CACTIN, CADM1, CALM3, CAMK1, CAMKK2, CAMSAP2, CAMTA1, CAP2,
CAPN10, CAPN7, CAPNS1, CAPRIN2, CARD10, CARNMT1, CARS2, CASD1, CASK, CASKIN2, CATSPER2P1, CAV2, CBARP, CBFA2T2, CBFB, CBX2, CBX4, CBX7, CC2D1A, CCDC136, CCDC137, CCDC149, CCDC85C, CCDC91, CCDC92,
CCM2, CCNE1, CCNG2, CCNJL, CCNL2, CCNY, CCNYL1, CCSAP, CCSER2, CCT6A3P, CCZ1, CCZ1B, CCZ1P1, CD58, CD99L2, CDC16, CDC25A, CDC34, CDC42BPB, CDC42SE2, CDC50A, CDC73, CDCA2, CDCA7L, CDH24,
CDH4, CDHR3, CDK9, CDKL1, CDKN2A, CDKN2D, CDR2, CDR2L, CEBPB, CEBPD, CEBPG, CELSR1, CENPB, CENPU, CENPV, CEP104, CEP120, CEP170B, CEP350, CEP55, CERK, CERS1, CERS5, CERS6, CHCHD4,
CHD3, CHKA, CHKB-DT, CHMP4B, CHMP6, CHPF, CHST12, CHSY3, CHUK, CIC, CIZ1, CLIC4, CLINT1, CLIP2, CLIP4, CLK2, CLN6, CLN8-AS1, CLPTM1, CLPTM1L, CLTB, CMTM4, CNEP1R1, CNIH2, CNKSR3,
CNNM4, CNOT11, CNOT12, CNOT6, CNTN3, COBLL1, COL18A1, COL4A2, COL5A1, COLEC12, COMMD7, COTL1, CPD, CPNE2, CPSF4, CPTP, CRACD, CRAMP1, CREBL2, CREG1, CRELD2, CRIM1, CRIP2, CROCC, CRTC2,
CRTC3, CSF1, CSGALNACT2, CSNK1E, CSNK1G2, CSRNP1, CTBP1, CTDSPL, CTNNBIP1, CTSF, CTSZ, CTXN1, CUL3, CUL4A, CYB5R3, CYC1, CYS1, CYTH1, DACT3, DAPK2, DAZAP1, DCAF10, DCAF15, DCBLD1, DCBLD2,
DCHS1, DCUN1D2, DCUN1D3, DDI2, DDX42, DDX51, DEAF1, DENND1A, DENND2A, DENND3, DENND4B, DENND5A, DENND5B, DENND6A, DENR, DESI2, DEXI, DGAT1, DGCR8, DGKD, DGKH, DGKZ, DHCR7, DHRS13, DHRSX,
DHX32, DIAPH1, DIAPH2, DICER1, DIP2C, DIRAS1, DIXDC1, DLG1, DMPK, DMWD, DNAAF2, DNAAF5, DNAJA4, DNAJB2, DNAJB5, DNAJC13, DNAJC25, DNAJC25-GNG10, DNAJC5, DNAJC6, DNLZ, DNM2, DNMT3A, DNPEP, DNPH1,
DNTTIP1, DOCK11, DOCK5, DOCK7, DOCK9, DOK6, DORIP1, DPF1, DPY19L4, DRAP1, DTNBP1, DTWD2, DUS1L, DVL3, DYNC2I2, DYNLL2, DYRK2, E2F4, EBAG9, EBPL, ECE1, ECI1, EDC4, EEFSEC, EEIG2,
EFHD2, EFNB2, EGFR, EGLN1, EGLN2, EHD4, EHMT2, EI24, EIF2AK1, EIF2AK3, EIF2B5, EIF3B, EIF4E3, EIF4EBP2, EIF4ENIF1, EIF5A, ELAVL1, ELK3, ELK4, ELL2, ELOVL2, EMC9, EMILIN2, EML1, EML4,
ENAH, ENGASE, ENPP1, ENTR1, EPB41L1, EPB41L3, EPC2, EPHB4, EPRS1, ERBB2, ERC1, ERCC3, ERF, ERFE, ERGIC1, ERI3, ERMP1, ERO1A, ERRFI1, ESYT2, ETS1, EVC, EVC2, EVI5, EVI5L,
EXOC4, EXOC6B, EXOSC6, EZH2, FAAP20, FADS3, FAM107B, FAM120AOS, FAM131B, FAM135A, FAM149A, FAM149B1, FAM162B, FAM168B, FAM171A1, FAM171A2, FAM199X, FAM20B, FAM220A, FAM228B, FAM241A, FAM76A, FAM86DP, FAM89A, FAM89B,
FAM8A1, FARP1, FARP2, FASTK, FBH1, FBLIM1, FBLN7, FBN1, FBRSL1, FBXL6, FBXL7, FBXO21, FBXO30, FBXO34, FBXO42, FBXW11, FBXW4, FBXW5, FBXW8, FECH, FEZ2, FGF2, FKBP1B, FKBP8, FLNA,
FLOT2, FLVCR1, FLYWCH1, FMNL3, FNDC1, FNDC10, FNDC3B, FNDC4, FNIP2, FNTA, FOSL2, FOXD1, FOXF1, FOXF2, FOXK1, FOXK2, FOXN3, FOXN3-AS1, FOXO1, FOXO3, FOXP1, FOXP4, FOXQ1, FRS3, FSD1,
FUBP3, FXR2, FYN, FZD2, FZD4, FZD7, FZR1, GAB2, GABBR1, GADD45A, GADD45GIP1, GALNT10, GALNT11, GAN, GAPVD1, GAREM2, GAS2L1, GAS6, GAS7, GATA2, GATC, GBA2, GBE1, GCLC, GDF1,
GDPD5, GET4, GFER, GFPT2, GGA2, GIPC1, GIT1, GJC1, GLI3, GLIS1, GLIS2, GLRX5, GLT8D1, GLTP, GMEB2, GMPPB, GNA11, GNA12, GNA13, GNAI1, GNAI2, GNAQ, GNAS, GNAZ, GNB1,
GNPTAB, GOLM1, GPC1, GPCPD1, GPD1L, GPHRB, GPR153, GPR161, GPR180, GPRASP2, GPRIN1, GPS2, GPSM1, GPSM2, GPT2, GRAMD4, GRB10, GRK2, GRK3, GRK4, GRK6, GSAP, GSK3A, GSK3B, GSR,
GTF2E2, GTF2IRD2B, GTF3C4, GTPBP2, GUK1, GXYLT1, H1-0, H2AZ2, H6PD, HABP4, HACD1, HACD2, HACE1, HAPSTR1, HCG18, HDAC3, HDGFL3, HDHD5, HEBP2, HECTD4, HERC2P9, HES4, HGSNAT, HHAT, HHEX,
HHIPL1, HIC1, HIPK1, HIRA, HIVEP2, HMCN1, HMG20B, HNRNPAB, HNRNPL, HNRNPUL2, HNRNPUL2-BSCL2, HOMER3, HOOK3, HOXD13, HP1BP3, HPF1, HPS6, HRAS, HS6ST1, HSF1, HSPG2, HUNK, HYAL2, IFT27, IFT54,
IGF1R, IGFBP2, IGFBP7-AS1, IKBIP, IL13RA1, IL17RA, IL1R1, IL27RA, IL6ST, ILK, IMPA2, INAFM1, INAFM2, ING2, INPP4A, INSIG1, INTS1, IPMK, IQCE, IQSEC1, IRAK1, IRF2BP1, IRF2BPL, IRS2, IRX1,
ISCA2, ITFG1, ITGA6, ITGA9-AS1, ITGAV, ITGB1, ITGB3, ITGB5, ITPK1, ITPKC, ITPR3, ITPRIPL1, ITSN2, JCAD, JDP2, JHY, JMJD8, JOSD1, JUND, KALRN, KANK2, KANSL1L, KAT2B, KAT6B, KAZN,
KBTBD2, KCMF1, KCNG1, KCNIP3, KCNMB4, KCTD13, KCTD15, KCTD17, KCTD2, KCTD3, KCTD5, KCTD9, KDM1A, KDM1B, KDM3B, KDM4B, KHDRBS3, KIAA0232, KIAA1958, KIAA2013, KIF13A, KIF1B, KIFC2, KIFC3, KIRREL3,
KLC2, KLF11, KLF3, KLHDC1, KLHDC10, KLHDC2, KLHL17, KLHL2, KLHL29, KLHL42, KLHL5, KMT2B, KMT2C, KMT5A, KMT5B, KRAS, KRT10, KTN1, L1CAM, L2HGDH, L3MBTL1, LACTB, LAGE3, LAMA2, LAMA3,
LAMA5, LAMC1, LAPTM4B, LARP6, LETM1, LFNG, LGR4, LHPP, LIAT1, LIFR, LIMK1, LINC00472, LINC01615, LMBR1, LMLN, LMO7-AS1, LOC100130370, LOC100134368, LOC101927480, LOC101928438, LOC102723728, LOC124904942, LOC728554, LONRF1, LPAR3,
LPGAT1, LRCH2, LRCH4, LRFN3, LRFN4, LRP5, LRP6, LRP8, LRRC1, LRRC45, LRRC75B, LRRC8A, LRRC8C, LRRC8D, LRRFIP1, LRRK1, LSM14A, LSM14B, LYN, LYPD6, LYSMD2, LZTS1, LZTS2, LZTS3, MACF1,
MACROD1, MACROD2, MACROH2A1, MACROH2A2, MAD2L2, MAF1, MAFG, MAFK, MAGEF1, MALT1, MAN1A2, MAN1B1-DT, MAN1C1, MAN2A2, MANF, MAP1LC3A, MAP2K4, MAP3K1, MAP3K10, MAP3K2, MAP3K3, MAP3K4, MAP4K3, MAP4K5, MAP6D1,
MAPK1, MAPK12, MAPK3, MAPK8IP3, MAPK9, MAPKAP1, MAPKAPK2, MAPKAPK5, MARCHF2, MARCHF8, MARCKSL1, MARF1, MARK1, MARK2, MARK3, MARVELD1, MAST2, MATCAP1, MAU2, MBD2, MBD3, MBOAT2, MBTD1, MCAT, MCU,
MCUB, MDK, MED13L, MED26, MEF2A, MEF2D, MEGF6, MEGF9, MEIS3, MELTF, MELTF-AS1, MEMO1, METRN, METTL24, METTL9, MEX3C, MEX3D, MFHAS1, MFSD12, MFSD6, MIB2, MICALL1, MICOS10-NBL1, MICU2, MIMS1,
MIMS2, MIR138-1, MIR152, MIR31HG, MIR638, MIRLET7BHG, MKI67, MKNK2, MKRN1, MLEC, MLLT1, MLXIP, MLYCD, MMD, MMP17, MOGS, MORC2, MOSMO, MOXD1, MPDZ, MPND, MPST, MPZL1, MRAS, MRGBP,
MRPL41, MRPS26, MSANTD2, MSL2, MSRB2, MSX1, MTA2, MTCH1, MTCL1, MTCL2, MTHFD1L, MTMR1, MTSS2, MVB12B, MVK, MXD4, MXRA7, MYBL1, MYBL2, MYCBP2, MYLIP, MYLK, MYO1B, MYO1C, MYO5A,
MYO9B, MYPOP, MZT2A, N4BP1, NAA30, NAB1, NACAD, NACC2, NADK, NAGLU, NAV1, NBEAL2, NCBP3, NCK2, NCKAP1, NCLN, NCOA2, NCOA6, NCS1, NDEL1, NDST2, NDUFA6-DT, NDUFAF6, NDUFAF8, NDUFB7,
NECTIN2, NEDD4L, NEK6, NEK7, NELFB, NELFCD, NENF, NEO1, NETO2, NEURL4, NFASC, NFATC1, NFATC2IP, NFIA, NFRKB, NHERF2, NIBAN2, NIN, NINJ1, NIPA1, NIPAL2, NISCH, NLGN1, NLK, NMB,
NOC4L, NOL7, NOL9, NOM1, NOMO1, NOMO3, NOP14, NPAS2, NPB, NPHP3, NPLOC4, NPR2, NPTX1, NPTXR, NPW, NR2F6, NR4A1, NRBP2, NRG1, NRIP1, NSD3, NSMAF, NSMF, NT5C3B, NT5DC2,
NT5DC3, NTAN1, NTN4, NUBP1, NUDT3, NUMBL, NUS1, NXN, OAF, OBSL1, ODC1, OGFR, OLFM2, OLFML2A, OPN3, ORAI2, OSBP, OSBPL10, OSBPL11, OSBPL1A, OSGIN2, OSR1, OSTM1, OTULIN, OXLD1,
OXSR1, P3H2, P4HA3, PABIR1, PABIR2, PABPN1, PACS1, PACS2, PACSIN2, PACSIN3, PAFAH1B1, PAIP1, PALLD, PALM3, PALS2, PANK1, PANK2, PANX1, PAOX, PAQR3, PAQR4, PAQR7, PARD3, PARD3B, PARD6G,
PARP12, PARP6, PATJ, PAXBP1, PBRM1, PBX1, PCBD2, PCNX1, PCNX2, PCOLCE-AS1, PCYT2, PDE4A, PDE7A, PDE8A, PDE9A, PDIA5, PDS5A, PDSS1, PDXK, PDXP, PDZD8, PEA15, PELI3, PER2, PEX26,
PEX6, PGAM5, PGAP1, PGAP6, PGM5, PGP, PGRMC2, PGS1, PHACTR1, PHACTR2, PHC1, PHF10, PHF20L1, PHF23, PHLDA3, PHLDB3, PHLPP2, PHYKPL, PI4K2A, PI4K2B, PI4KA, PIAS2, PIEZO1, PIEZO2, PIGQ,
PIGX, PIK3CA, PIK3CB, PIK3R1, PIK3R2, PIM3, PINK1, PIP4K2A, PIP4P1, PIP5K1C, PITPNA, PITPNC1, PITPNM1, PITPNM3, PITX1, PKD1P6, PKD2, PKIA, PKN1, PKN3, PKP4, PLBD2, PLCB4, PLCL2, PLEK2,
PLEKHA1, PLEKHF2, PLEKHG1, PLEKHJ1, PLEKHO1, PLK2, PLOD2, PLPP1, PLXNA1, PLXNA3, PLXNB1, PM20D2, PODN, POFUT4, POGK, POGLUT3, POLE, POLE4, POLI, POLR3H, POMGNT1, POMT2, PON2, PPARA, PPFIA1,
PPIC, PPM1F, PPP1CA, PPP1R12C, PPP1R13B, PPP1R14B, PPP1R21, PPP1R35, PPP1R37, PPP1R3F, PPP1R9B, PPP2CA, PPP2CB, PPP2R5A, PPP2R5B, PPP2R5D, PPP3CA, PPP4C, PPP4R2, PPRC1, PPTC7, PRADC1, PRDM4, PRELID1, PREX1,
PRICKLE1, PRKACA, PRKAR2A, PRKAR2B, PRKCE, PRKCI, PRKX, PRKY, PRR16, PRR5-ARHGAP8, PRRX2, PRXL2C, PSD3, PSD4, PSIP1, PSMD12, PSMD2, PSME4, PSMG4, PTEN, PTGES2, PTGFRN, PTOV1, PTP4A2, PTPDC1,
PTPMT1, PTPN11, PTPN12, PTPRF, PTPRJ, PTPRM, PTPRN, PTPRU, PURA, PURB, PVT1, PWWP2A, PXMP2, PXN, QDPR, QKI, QPCTL, QSOX2, QTMAN, R3HDM4, RAB11FIP2, RAB12, RAB15, RAB22A, RAB31,
RAB32, RAB3IL1, RAB40B, RAB40C, RAB4A, RAB5IF, RABGAP1, RAD23B, RAD50, RAD54L2, RALBP1, RALGAPA1, RALGAPA2, RALGAPB, RANBP1, RANBP17, RAP1A, RAPGEF1, RASA3, RASGRP2, RASIP1, RASL12, RASSF3, RASSF7, RBMS1,
RC3H1, RCE1, RCOR1, RDH14, RECQL4, REST, REV1, REXO1, RFTN1, RFX7, RGCC, RGMA, RGS12, RGS7, RHBDF2, RHOBTB1, RHOBTB3, RHOQ, RHOT2, RILPL1, RIMKLB, RIPK1, RLF, RMI2, RNASET2,
RND2, RNF11, RNF123, RNF126, RNF130, RNF144A, RNF152, RNF157, RNF166, RNF169, RNF220, RNF31, RNF38, RNPEPL1, ROCK2, ROGDI, ROR1, RORA, RP9, RP9P, RPIA, RPP25, RPS6KA1, RPS6KA3, RPUSD1,
RRAGC, RRAS, RREB1, RRP36, RRP7BP, RTF1, RTKN, RUBCN, RUNDC1, RYBP, RYK, SAMD11, SAMD4B, SAMD8, SANBR, SAP130, SAP30L, SAPCD2, SBF1, SBF2, SBSPON, SCARA3, SCLY, SCN1B, SCN5A,
SCRIB, SDC3, SDF2L1, SDHAP4, SDK1, SEC11C, SEC24D, SEC63, SEL1L3, SELENON, SEMA4C, SENP3, SEPTIN11, SERINC2, SERP2, SERPINB9, SERTAD4, SET, SETD1A, SETD2, SETD5, SETDB2, SFRP1, SFT2D1, SGCE,
SGK3, SGMS2, SGSM2, SH2D5, SH3BP2, SH3GL1, SH3GLB2, SH3PXD2B, SHARPIN, SHB, SHFL, SIAH1, SIAH2, SIK3, SIL1, SIN3B, SIPA1, SIPA1L2, SIRT1, SIRT7, SIX2, SLC10A3, SLC12A4, SLC12A7, SLC15A4,
SLC16A3, SLC18B1, SLC1A1, SLC20A2, SLC25A15, SLC25A23, SLC25A28, SLC25A29, SLC25A33, SLC25A42, SLC25A43, SLC25A51, SLC27A4, SLC29A4, SLC2A13, SLC2A4RG, SLC30A4, SLC35A3, SLC35D2, SLC35D4, SLC35E1, SLC35E4, SLC35G1, SLC36A4, SLC37A3,
SLC39A3, SLC41A2, SLC49A3, SLC4A2, SLC4A3, SLC4A8, SLC61A1, SLC66A2, SLC67A2, SLC6A8, SLC7A5, SLC9A6, SLC9A7, SLC9D1, SLCO2A1, SLCO3A1, SLIT2, SLK, SLX9, SMAD1, SMAD4, SMAD6, SMAP2, SMARCA4, SMARCC1,
SMARCD1, SMARCD2, SMCO4, SMDT1, SMG1P3, SMG5, SMIM12, SMPD3, SMURF1, SMYD4, SNAP29, SNAPC4, SNCA, SNED1, SNF8, SNN, SNRNP25, SNRNP70, SNTA1, SNTB2, SNTG2, SNX18, SNX25, SNX3, SNX30,
SNX7, SNX9, SOCS1, SOCS3, SOCS5, SORT1, SOS2, SOWAHC, SOX12, SPACA6, SPAG9, SPATS2, SPATS2L, SPEN, SPIN1, SPIRE1, SPRING1, SQLE, SRF, SRM, SRP68, SRR, SRRD, SRRM2, SRSF9,
SRXN1, SS18, SSBP4, SSH1, SSNA1, SSU72, SSX2IP, ST3GAL2, ST3GAL5, ST6GALNAC6, STAC, STARD10, STAT5B, STEAP2, STIM2, STIMATE, STIMATE-MUSTN1, STK11, STK17A, STK32B, STK38L, STK39, STK40, STRBP, STRIP1,
STRN, STRN3, STRN4, STS, STUB1, STX16-NPEPL1, STX2, STX3, STX6, STXBP5, SUDS3, SULF2, SUPT20H, SURF1, SUSD1, SWAP70, SYDE1, SYNC, SYNGR1, SYNGR3, SYNJ2, TAB2, TAB3, TACC1, TADA2B,
TAF10, TAF5L, TAFA5, TANC1, TANC2, TAOK1, TAOK2, TAPT1, TARS3, TASOR, TASOR2, TATDN2, TBC1D1, TBC1D10A, TBC1D10B, TBC1D13, TBC1D20, TBC1D22A, TBC1D25, TBC1D2B, TBC1D4, TBC1D8, TBCEL, TBX2-AS1, TCEA2,
TCEAL3, TCERG1, TCF3, TCF7L1, TDRD7, TDRP, TEAD2, TEDC1, TEDC2-AS1, TEF, TERF2, TESK1, TEX2, TEX261, TFEB, TGFBR1, TGFBR2, TGFBRAP1, TGIF2, TGIF2-RAB5IF, THAP11, THAP4, THEM4, THOC3, THOP1,
THSD4, TIAM2, TICAM1, TINAGL1, TJP1, TLCD3A, TLE5, TLN1, TM7SF2, TM7SF3, TM9SF3, TMCC1, TMCC2, TMED2, TMED8, TMEM120B, TMEM121, TMEM123, TMEM127, TMEM130, TMEM131L, TMEM132A, TMEM134, TMEM160, TMEM164,
TMEM181, TMEM183A, TMEM185B, TMEM200B, TMEM203, TMEM214, TMEM223, TMEM238, TMEM245, TMEM248, TMEM250, TMEM259, TMEM268, TMEM276-ZFTRAF1, TMEM47, TMEM51, TMEM54, TMX4, TNIP2, TNK2, TNKS2, TNRC6C, TOMM40, TOP6BL, TOX,
TP53BP2, TP53I11, TP53I13, TPCN2, TPGS2, TPRG1L, TPST1, TPTEP1, TRAK1, TRAM1, TRAM2, TRAM2-AS1, TRAPPC10, TRAPPC9, TRHDE, TRIM24, TRIM3, TRIM33, TRIM44, TRIM8, TRIOBP, TRIP10, TRIP13, TRIR, TRNP1,
TRPC3, TRPC4AP, TRPM4, TRRAP, TSEN34, TSEN54, TSHZ3, TSKU, TSPAN15, TSPAN17, TSPAN2, TSPAN3, TSR3, TTBK2, TTC17, TTC19, TTC28, TTC3, TTC39C, TTC7A, TTL, TTLL1, TTLL11, TTLL12, TTLL7,
TTYH3, TUBGCP6, TULP4, TUSC1, TXLNG, TXNDC11, TXNDC5, TXNL4A, TXNRD3, TYRO3, UAP1L1, UBA2, UBAC1, UBALD1, UBE2D1, UBE2D4, UBE2G2, UBE2H, UBE2M, UBE2O, UBE2S, UBE2Z, UBE3C, UBFD1, UBL3,
UBP1, UBQLN1, UBQLN4, UBR4, UBTD2, UBXN2A, UCHL5, UCK1, UGCG, ULK2, ULK3, UNC119B, UNC93B1, UPF1, UQCC3, URI1, UROS, USF3, USP12, USP13, USP24, USP28, USP31, USP32, USP48,
UVSSA, UXS1, VAC14, VASH1, VAV2, VAX2, VHL, VKORC1L1, VOPP1, VPS26B, VPS37C, VPS37D, VPS53, VPS54, WAC, WAPL, WASF3, WASH2P, WBP1, WDFY3, WDR59, WDTC1, WIPI1, WIPI2, WIZ,
WRNIP1, WSB2, WTAP, WWC1, WWC2, WWC3, WWP1, XBP1, XPO6, XRCC3, XTBD1, YEATS2, YKT6, YRDC, ZBED1, ZBED4, ZBTB12, ZBTB24, ZBTB34, ZBTB4, ZBTB7A, ZC3H12C, ZC3HAV1L, ZCCHC24, ZCCHC3,
ZCCHC4, ZDHHC1, ZDHHC14, ZDHHC16, ZDHHC18, ZDHHC2, ZDHHC21, ZDHHC23, ZDHHC3, ZDHHC5, ZER1, ZFAND2A-DT, ZFAND2B, ZFAND3, ZFAND4, ZFP28, ZFP69, ZFP91, ZFTA, ZFYVE21, ZFYVE9, ZHX1-C8orf76, ZHX3, ZMYM4, ZMYND11,
ZMYND19, ZNF236-DT, ZNF318, ZNF358, ZNF362, ZNF395, ZNF469, ZNF48, ZNF511, ZNF512B, ZNF513, ZNF554, ZNF574, ZNF575, ZNF598, ZNF609, ZNF623, ZNF639, ZNF641, ZNF652, ZNF653, ZNF664-RFLNA, ZNF688, ZNF696, ZNF70,
ZNF710, ZNF746, ZNF767P, ZNF768, ZNF777, ZNF839, ZNF865, ZNRF1, ZPR1, ZSCAN29, ZSWIM6, ZSWIM7, ZSWIM9, ZXDC, ZYG11B

Set: RP11-417E7.1-ASO_G0223485_AD_04-DEGs
